Gene set: DR1
Species: Homo sapiens
Database: Harmonizome dataset CM4AI KOLF21J CRISPRi Gene Perturbation Atlas
Description: down-regulator of transcription 1, TBP-binding (negative cofactor 2). This gene encodes a TBP- (TATA box-binding protein) associated phosphoprotein that represses both basal and activated levels of transcription. The encoded protein is phosphorylated in vivo and this phosphorylation affects its interaction with TBP. This protein contains a histone fold motif at the amino terminus, a TBP-binding domain, and a glutamine- and alanine-rich region. The binding of DR1 repressor complexes to TBP-promoter complexes may establish a mechanism in which an altered DNA conformation, together with the formation of higher order complexes, inhibits the assembly of the preinitiation complex and controls the rate of RNA polymerase II transcription. [provided by RefSeq, Jul 2008] (NCBI Entrez Gene Database, 1810)
Set type: gene perturbation
Association: gene-gene perturbation associations by differential expression of gene A following perturbation of gene B
Measurement: gene expression by RNA-seq

Increased expression (280):
PCDHB16, SLC46A3, PRICKLE4, PON1, GAL, ZNF467, HES4, SERPINE1, G3BP2, NCF4, TM4SF20, OR10A4, OR10A2, SCN2B, ADGRE3, COX7A1, HHEX, OVGP1, FOXQ1, HMGCLL1, CST11, ENPP6, NAPSA, NKAPL, AKAP14,
SCGN, ROBO4, EPB42, LMO1, AIFM3, SMIM5, CHL1, ACVRL1, SOWAHB, SPINK13, MSI2, CDK14, SLC37A2, GRIN2C, TRPC5OS, SULT6B1, SP6, B3GALT4, TRPV6, KCNJ8, KCNJ9, DSG3, SLC22A13, SLC16A6, MANSC4,
SNAP25, TAL2, SLC23A1, HCRTR2, RBM3, FGFR3, CSNK2A3, CFAP99, CATSPERH, NSG2, TMEM275, DERPC, FYB1, H1-6, NUP58, TMOD4, BGN, TPT1, VN1R1, KCNQ5, RHCE, LORICRIN, TAFAZZIN, SPMAP1, SPATA31H1,
LINC02268, DUSP13B, OOSP4A, H4C11, CTXND1, SMIM43, H2AC1, INSYN2B, ITPRID1, RNF227, DNAAF1, SRGN, C1QTNF9B, ATP2B3, NPFF, SLC12A3, CREB3L3, APOBEC4, TLR5, IL5, HAPLN1, HCN2, CATSPER3, OR8D4, AKR1D1,
SBSN, ADPRH, TRIM31, PELI3, WNT16, RASD2, TRPA1, PRDM6, POU2F3, CNTN6, ABCB11, COX8C, FAM131C, BLNK, TEX101, ANGPTL3, ITGAD, WBP2NL, CMPK2, CD53, FADS6, TBC1D28, SP100, ADIRF, SLC24A5,
CLPSL1, SH2D4B, TAS2R46, ANXA9, ANXA1, CASR, TTC36, CLHC1, CLEC4D, GRAPL, SLC51B, OLFML1, TMIGD2, MAMDC4, ABHD17B, SV2C, GBA3, HSD17B13, POF1B, SLC14A1, TCEA3, CNTF, NOX1, FAM163A, NTSR1,
DNAJC22, GOLGA6B, WFDC5, ZMYND12, SPRN, RNASE11, C2orf66, ROR1, IGFBP7, SPON2, CELA3B, MSMP, STK32B, DCST2, SLC38A8, SMIM10, LY6G6D, GPR68, GRM2, GBX1, EBI3, SLC10A5, CFB, SLC36A2, SLC17A6,
FGF6, PFKFB1, SMPD1, CXorf58, INSM1, VAV1, MESP1, CALD1, C17orf78, KLK6, KLK15, NKPD1, PCDH12, KCNK15, MMP10, ITGB7, FLNC, LOXL4, VWC2L, DMRT1, CLEC9A, LPO, KCNJ4, LIME1, C6orf52,
SYNGR1, TRIM24, ASCC3, MBNL1, CRIM1, NAP1L1, INAFM1, GPC6, ADM5, FAS, TOR1B, CCDC3, ITSN1, MANEA, PTPRG, MYBPC2, MASP2, ZNF441, MOGAT3, FEM1B, ANKRD50, SOX4, H2AJ, ADORA2B, BBS9,
PLK2, C13orf42, SEMA3E, ACTR2, MCC, TTC5, GRIA3, ARHGAP22, MYO9B, AHCYL2, ARID1B, XPO4, NOXRED1, NPHS1, ALDH1A3, JRK, ATP6V0A4, NEIL1, FAM162B, AP2S1, HECTD1, NCOA5, CAMKMT, ARMC2, CRYZ,
ZNF219, DBNDD1, PPIL6, TMEM101, AMZ2, ANKRD29, ZNF623, CEPT1, VIM, CHD2, FAM20C, GABBR1, NT5C2, HRAS, CLMB, ZNF606, DNAH5, KNSTRN, SVIL, ECHDC1, PPM1E, LRRC2, E2F3, LYRM1, PURA,
PMEPA1, MCUB, FRMD5, GADD45B, DDX17

Decreased expression (182):
EHHADH PACSIN1 DMKN MTHFD1L RPL9 TRPV2 ACTRT3 RPL35A RAB40A RPL38 SLC68A1 NCAPH RPS7 GATD3 MANSC1 DFFA DUSP6 ASPG ZDHHC6 TMSB15A TERF2IP ZNF543 ZNF730 IRF9 FGF1
FBXO41 LINGO2 ACSS2 RPL37A SART3 RPL17 SORBS2 MAP4K1 GNL3 STMN1 GP6 CLCN2 RPL22L1 PANK3 AADACL3 CC2D2B MYCT1 ASNS GYPE TLDC2 DIO1 CSAG3 SUSD5 GSG1 KHDC3L
FCGBP CCDC60 PCDHA5 DDX60L FOSL2 KCNG2 CATSPER4 BHLHA9 KDR TMPRSS5 SLC2A9 ATP13A4 ANGPT4 ZNF285 CCDC63 CAPN11 RUNDC3B RUNDC3A DHDH SACK1A GRID2 GRHL3 IL11RA IL6ST-DT LRRIQ3
RELN MDGA1 PDZRN4 SUN3 TEKT5 TBPL2 GFY PCDHGB6 CLUL1 CALHM2 EXTL1 PCSK1 NOX3 ALLC CTSF NLRC4 ANGPTL4 EYA4 SCT GABRG3 RWDD1 SLC39A14 CCT4 RPL13 EEF1AKMT1
MAF1 ORC2 RPL12 FXN MYO1E B3GALT1 SEC61G CNIH1 LDHB EEF1G KIF21B ZNF296 ZBTB12 IFT54 RIMKLA MYH2 PRX SLC15A3 PSD DR1 CNMD TMEM87A MBD4 GAP43 GTF2A1
PDCL3 DNTTIP1 SUCLG2 SPC24 SERBP1 RPL34 NAP1L2 MEGF10 PREX2 ALKBH8 DTX3L CNTRL MDH1B ZNF773 ADARB2 GLB1 DCUN1D4 NALF1 PSMB9 PTPRN DHCR24 ROBO2 IGSF1 CHCHD7 ARHGAP1
TRMT44 JAK2 ZBTB11 GPM6B KCTD20 STXBP1 HSPG2 CPT1A PHC1 TUBB AAGAB DHRS11 KIAA0586 SH2B3 ZMAT4 DUS4L CREB1 ENTREP2 TMEM198 RPL31 DOLPP1 ZBED8 UBE2C ADAM19 MRPS2
NCAPD2 GALT TRIML2 RPS2 RAB33A NFKBIE GPC2
